# AE-18-RD27_0.01uM

Organism: Homo sapiens
Source: Harmonizome dataset NIBR DRUG-seq U2OS MoA Box Gene Expression Profiles
Set type: drug perturbation
Association: gene-drug perturbation associations by differential expression of gene following drug perturbation
Measurement: gene expression by RNA-seq

Dose=0.01uM, 2-Methoxy-4-amino-5-chlorobenzoic acid 2-(diethylamino)ethyl ester, 5-HT4 and 5-HT3 antagonist targeting HTR4, HTR3B, HTR3C, HTR3D, HTR3E (Novartis, 5191)

Increased expression (33):
- FAU (FAU ubiquitin like and ribosomal protein S30 fusion)
- RPLP1 (ribosomal protein lateral stalk subunit P1)
- RPS29 (ribosomal protein S29)
- RPL38 (ribosomal protein L38)
- RPLP2 (ribosomal protein lateral stalk subunit P2)
- NDUFA11 (NADH:ubiquinone oxidoreductase subunit A11)
- RPL18 (ribosomal protein L18)
- LHX3 (LIM homeobox 3)
- RPS27 (ribosomal protein S27)
- C19orf33 (chromosome 19 open reading frame 33)
- RPS21 (ribosomal protein S21)
- S100A2 (S100 calcium binding protein A2)
- RPL37A (ribosomal protein L37a)
- MUC2 (mucin 2, oligomeric mucus/gel-forming)
- MT1E (metallothionein 1E)
- UBC (ubiquitin C)
- PSMB6 (proteasome 20S subunit beta 6)
- TAGLN (transgelin)
- RPS10 (ribosomal protein S10)
- RPL27 (ribosomal protein L27)
- UQCR11 (ubiquinol-cytochrome c reductase, complex III subunit XI)
- ATP5F1E (ATP synthase F1 subunit epsilon)
- RPL18A (ribosomal protein L18a)
- ROMO1 (reactive oxygen species modulator 1)
- MYL12B (myosin light chain 12B)
- MRPL52 (mitochondrial ribosomal protein L52)
- EML1 (EMAP like 1)
- LGALS1 (galectin 1)
- RPS12 (ribosomal protein S12)
- ATP5MF (ATP synthase membrane subunit f)
- MRPL14 (mitochondrial ribosomal protein L14)
- RPL35A (ribosomal protein L35a)
- RPS27A (ribosomal protein S27a)

Decreased expression (14):
NFKBIA, MYL6, RPL11, SPATS2L, PRRC2B, ARF6, PKM, PDIA4, SLC1A4, ECI2, SPG21, PPM1G, MAGEA12, SS18

Link: https://pubchem.ncbi.nlm.nih.gov/compound/5191
